Organism: Homo sapiens
Source: Enrichr library L1000 Kinase and GPCR Perturbations
Set type: genes differentially expressed after knockdown, knockout, mutation or overexpression of the named gene
Resource: https://clue.io/

Up-regulated or higher (300):
MIP, CACNA1G, PCDHA9, HAX1, DR1, FSCN2, TNFRSF4, RPS6KA5, MPL, LOC100131532, MGAT5, AOC4P, LOC100130741, PPP4R4, WDHD1, YEATS4, THNSL1, CACNA1C, RRP15, CSHL1, TNNI3K, CASP4, LLPH, SMC5, ATXN3,
IL5RA, OVOL2, WDR7, DOHH, RMC1, BCAT2, KEAP1, STAMBPL1, AP3S2, AMFR, CUEDC2, SCN1A, KRTAP4-7, KMT2D, YIPF5, TTTY2, FAH, PKD2L2, HCG9, ROBO4, NDUFAF1, NUP54, PDE4A, POU2F3, ARMCX4,
RASGRF1, IL9R, USH2A, MLLT1, TONSL, RAD54B, MPIG6B, SMAD9, NARS1, LOC257152, TACR1, SPATA1, MYEF2, EFR3A, TMEM8B, PTPN2, GPR75, MAPK4, GARNL3, ASB4, POU3F4, SIGLEC9, ALMS1, C16orf95, MCF2L2,
CLUHP3, CFAP43, RBFA, TAS2R10, ELAC2, SUV39H2, BTBD7, IFT20, GNRHR, CSTF2T, ZCCHC4, GPD2, NOP14-AS1, KIF11, ZNF440, THEMIS2, EZH2, PTGES, LEP, SYCE1L, LINC00574, PPM1A, ST7, MORC1, RPGRIP1L,
EDRF1, DMC1, SLTM, OGFR, HARS1, BCL2L13, MATN4, NDST3, MAML3, SRP14, TMEM53, TRPM1, TM6SF1, ICAM3, PDE6C, NEUROG1, EED, COPS2, DYRK1A, GCM2, FAM135A, TRMT11, IFNA7, LOC100130331, WSCD2,
PHF14, NFKB2, ZNF460, CRB1, ZNF225, ERCC3, ATP6V0A2, SPIDR, CCND3, KRT20, SAMD14, CILK1, BPESC1, TAS2R14, TEX13B, TMA16, PRDM11, TBCD, ZSCAN9, CLDN14, CLEC4A, DLGAP1, PRO2012, PARPBP, AACS,
GOLGA3, MAGEB3, P2RX3, MAGEB4, SLC68A1, CENPQ, PTTG2, CERNA1, PRRX2, PPARD, ETF1, PLG, CLOCK, FAM50B, SP2, BNIP1, LRRC3, RNLS, YTHDC1, PUS7L, CYP2C9, CFAP46, HOOK2, BTN3A3, IL4R,
GAS8-AS1, SPICE1, CTAGE1, FIRRM, TULP2, GOSR1, ALPK1, AVPR1A, FOXD3, CD1B, CBFA2T3, TAF1A, FUT6, CASP8, TDG, PCDH11X, RNF17, PIP4K2B, PAGE4, LINC00588, RNF19A, TRAFD1, PAPOLG, IFNA2, TEKT2,
TSPAN8, NOD2, AP1B1, ODR4, LCOR, S1PR2, TREH, ARHGEF4, MOB1A, KCNA10, NRF1, KIF25-AS1, RBL1, CHMP6, CFAP68, ZNF234, KCNK7, PLA2R1, SUCO, BLZF1, FLJ20712, CYP2C8, SPATA31F2P, LOC100507164, PMCHL1,
EXOC1, ZNF221, HNRNPUL1, RGS10, IL37, LOC441204, TMUB2, DPP4, GFM1, PRO2964, SOX1, ATM, DYM, CCL27, ZNF292, MLH3, MUSK, OR12D3, MBP, MAP1LC3B, MAP3K13, GRM1, TMEM238L, KLHL21, FAM224A,
JRK, OR2F2, TOE1, NAG18, TRAPPC13, DUSP8, PPIAL4A, LINC00472, PDZD7, PPIEL, PDSS1, IQCH, PAPPA2, PCDH11Y, IFT54, ZNF675, CDKL1, ACOXL, IFNA16, RAB3GAP1, LTB4R2, PRAMEF12, SAP30, CYP2A7P1, GUCY1B2,
GTPBP10, XYLB, GPR63, SLC4A10, HOXA4, THAP9, H4C7, SLC19A4P, LAMB4, VHL, CHMP2B, GFPT1, ARSD, TRIM21, ANGPT2, RAD21L1, GATB, POU3F3, OR10H1, CRACDL, MAP3K2, MRPS18C, DKK2, MT3, PIK3R4

Down-regulated or lower (300):
ACADVL, ACE, ACOT9, ACRV1, ADAM10, ADAM9, ADAMTSL2, ADPGK, AMELY, ANAPC13, ANKRD13C-DT, ANKRD40CL, ANXA2P2, AOC3, AP2B1, APBB1IP, AREG, ARMC9, ARR3, ARSL, ASCL3, ATG3, ATP2C1, ATP6AP2, AVPR2,
B3GNT4, BCORL1, BIN2, BIN3-IT1, BRF1, BTG4, C1orf105, C1orf21, CABP5, CATR1, CCDC81, CCL16, CCN5, CD300C, CDC20, CDC27, CDIPT, CDK2, CDX2, CENPT, CEP85, CERS2, CFAP70, CHRD, CHRNB4,
CHRND, CHSY1, CNGB3, CNR2, COIL, COL5A2, COTL1, CPA4, CPS1-IT1, CRHBP, CROCC, CRTAM, CSTPP1, CTNNA3, CYCS, CYP2A13, CYP7A1, DALRD3, DEF8, DEXI, DGKZ, DIAPH2-AS1, DNAJB4, DNAJC11, DNAJC28,
DNMBP, DOLK, DUSP13B, EDNRB, EGLN1, ELF5, EPHA5, EXD3, F12, FCAR, FGF6, FLOT1, FN1, FOSL1, FOXRED2, FRMD8, FXR2, FXYD3, GABPB1, GBX2, GIPR, GJA5, GLB1L, GLG1, GLT8D1,
GNAZ, GNG12, GPR32, GRAP2, GRB10, GRIK4, GUCA1B, GYS1, HBEGF, HCN2, HDDC2, HOXD13, HRH2, HSPE1, HTR7P1, HYDIN, ICOSLG, IFNA17, IFNA8, IFT88, IL33, INSL6, ITGAE, JPT2, KCNA3,
KCNC4, KCNH6, KCNK10, KHSRP, KIAA0509, KIAA1654, KIF1C, KIF3C, KIR3DL1, KIR3DX1, KLHL18, KLHL25, KRT32, KRT37, KRT38, LARP4, LENEP, LMF1, LOC100507009, LOC155060, LOC220077, LRFN3, LRIT1, MAP3K12, MAPK11,
MAPRE3, MBNL1, MBOAT7, MICAL3, MISP, MLEC, MLXIPL, MRPS34, MTSS2, MUC2, MVB12B, MVP, MYO9A, NALF1, NCKAP1, NCS1, NDUFA9, NF2, NFIL3, NKX2-5, NME3, NOP2, NRIP2, NRP1, NUDT11,
OLA1, OR12D2, OR52A1, OR5I1, OR7C2, OSBP2, OTULINL, P2RY4, PCDHB17P, PDE6G, PDPR, PHLDB1, PIAS3, PIK3R2, PIN1, PLAA, PLEKHA8P1, PLSCR3, PMEPA1, POLG, POLR2I, POU6F1, PPAT, PRKAG2, PRKCD,
PRORP, PRR3, PRRC2A, PRY, PSMD2, PTGDR, PTPN21, PTPRG, PVR, PZP, RAB1B, RAB32, RAB3D, RALB, RBBP4, RBMXL2, RDX, REEP2, RIPK2, RND3, RNF126P1, ROS1, RPS6KA6, RRN3P1, RUNX1,
RUSC2, RXRB, SEC61A2, SEPTIN6, SERINC1, SFRP5, SGPL1, SH3TC2, SINHCAF, SLC14A2, SLC16A8, SLC23A2, SLC25A10, SLC5A7, SMO, SMOX, SMYD5, SNAPC5, SNTA1, SPOCK1, SPPL2B, SRPK1, SRSF4, SSR2, SULT1E1,
TAPBP, TAS2R7, TBL1XR1, TCF3, TCP10L3, TERF2IP, TFB1M, TGFBI, THSD7A, TIMP1, TLE1, TMBIM6, TMC7, TMCO1, TMEM121, TMEM127, TMEM143, TMEM59L, TMEM63A, TMSB15A, TNFSF11, TOP3A, TPST1, TRAV8-3, TRBV10-2,
TRIM3, TRIM46, TRPC4, TSPAN32, TSPY1, TUFM, UMOD, UNC5B, USP2, VAC14, VEGFB, VIPR2, VPS41, WDR1, WNT10B, WNT8B, XPNPEP3, YBX3, YY2, ZBED5, ZFR, ZKSCAN8, ZNF215, ZNF354A, ZSWIM8

Set: NR0B2 knockdown 96h HA1E
